MAP2K5.MAPK7 ERG011 VCAP 24H:BRD-K73368362-001-03-4:10
Homo sapiens, KEA3, L1000FWD kinase drug targets library

Content: genes that change under drugs that target the kinase (L1000)

Genes (435):
GSTM4 WASF3 CFI VTI1B FERMT1 MT1HL1 EREG S100A12 CCT6A FABP7 COL21A1 SERPINF1 FOXM1 MT1X INSM1 NRXN2 PPIF ECD TFF1 SET LILRB4 P4HB CDK1 DPP4 RAD51AP1
CLU GALC PGK1 MCAM CDKN1A TBC1D1 CDC25A NUPR1 BASP1 IL6R UGCG TNS3 FLNA CKAP2 CXCL10 B4GALT1 FGL2 TOX3 CCNB1 DHCR24 KLF2 JCHAIN ECT2 CTSK NIBAN1
ENPEP BCAT1 MYBL1 CALM1 TCL1A GNS FLT1 CKS1B RTN3 RRAS2 OSTM1 SMPDL3A FBP1 MPC2 KIT LAPTM4B RRM2 COL11A1 ACYP1 SYBU MT1G DCT CRIP1 MBNL1 GPC1
ELL2 FASTKD5 RANBP2 ASPN RPL10 MGP VAV3 MRPS16 SYT1 TIMM8B SPINK1 SQLE NEDD9 FXYD2 ZWINT KMO NRN1 QPCT UBE2C IGF2BP3 ACAT2 DKC1 S100A9 RAB26 PCNA
ATF5 LGALS1 TOP2A KRT8 PPARG LAMB3 CAV2 TCP1 LIMS1 CCT2 ITGA6 EPHA3 GBP2 WDR1 MYCL CDKN3 SLC25A46 PDGFC SLC2A5 NTS FAP PENK CAV1 GNL2 PTTG1IP
PHYH ZMPSTE24 RCAN1 DFFB CRYAB MGAM CALB2 FANCI TNFAIP6 CXCL8 TK1 PAEP TMSB15A ENO1 S100A8 S100A6 RHOQ NOAZFP RECQL CD9 SFTPB AKT3 PTTG1 EFNA1 LPIN1
MSH2 CDK7 NID2 ITGB2 SEPTIN6 NTRK2 MDK SMAD3 POSTN CEACAM5 CSTA PDLIM3 ZYX ZFP36L2 BTG2 HNRNPDL EDNRB TAGLN HES1 NUP98 SMC2 TIMM22 GALNT10 TMPO STAR
GAS1 HEATR1 SELENOP FCGR1BP PPP2R3C SERPINA1 CDC45 ELF4 TRAM1 SRI LPIN2 SNX10 TPD52 TIMP3 SH3YL1 MT1E ZNF395 COL6A2 CDH1 MN1 TCF4 RPIA TCN1 RNF130 DIAPH2
TRBC1 CTBP2 CCT8 ALCAM MELK QPRT LINC00312 RPL38 COL5A2 MEIS1 KIF20A XYLT1 IRAG2 UTP14A CDKN2C NCF1C IFITM2 F2RL1 COL14A1 FKBP11 C3 STUB1 CD99 COL1A1 LTBP1
BCL6 CCN2 ASPM TXN INSR PMEPA1 ATP6V1D SULF1 NOX4 RPL22 SKAP2 GLUL STX3 TACC1 TOR1A VAMP3 DCTD TYMS CYB561 DHFR S100P CENPA FOSB OBSL1 GREM1
CA2 PRKCA STK38 TSPAN31 MAF FLRT2 PTEN RPS11 CXCL13 OSBPL3 TM4SF1 AGR2 PDGFD MSMO1 EPB41L2 PCLAF NUSAP1 EFEMP1 LRIG1 ALDH1A3 CENPU WIF1 ALDOC SCGB1A1 LYPD1
AEBP1 MYBL2 TPM2 ATP1A1 PLOD2 HSPA2 UCHL1 CD24 STAG3 CCNB1IP1 ZW10 HSPD1 WLS PIP LAPTM5 SLC35F2 NOTCH4 FUT8 CADPS2 ACTG2 HOXB7 AGAP1 TNFRSF11B TMEM158 NOP16
THBS2 STEAP3 WSB2 SERPINB4 PLK2 GPER1 RNASEH2A TSPAN13 TFPI FEN1 H2AX RPL37A TCTA KIF11 PEG10 YKT6 PDIA4 ALDH18A1 PLAU MS4A4A STMN1 CNOT4 HSP90AB1 RRS1 PRL
GGH TIMELESS CEP55 CLGN MKI67 CD200 EZH2 CPD SERPINB3 ATF3 CD44 METTL9 ASF1B ELF5 PTGS1 MZB1 CYP1B1 INHBA EXOSC4 TRAC PLAAT3 SLC2A1 KLF4 AP2S1 AP1S2
PEG3 CYB5A CD3D ABCC3 SLPI YBX3 ADAMTS5 S100A10 C5AR1 TBC1D9 CCPG1 GUSBP3 ACSL1 CCNA2 SLC7A5 HMGCS1 CEACAM6 ETS2 HMGCR MFAP5 IFITM1 CDC6 MT2A SLC25A36 OXSR1
KYNU APOLD1 H2AZ1 PLAT EPB41L3 VIM NCAPG2 GNG11 MSN GCA PROM1 KRT6B FAM110B EZR ATP1B1 GNAS IL6 RRP8 SCRN1 NFATC3 CA4 REXO2 PMP22 UBE2S IDS
RAP2A AMPD2 CAMP CLDN10 NTAN1 LMNB1 ICAM1 PHLDA1 PECAM1 DCK DLK1 MAD2L1 FGFR1 PQBP1 BIRC5 TPK1 MT1F CD36 KHDRBS3 PI3 TFPI2 NSDHL NONO DMAC2L MT1H
HNRNPC STON1 TMSB15B RNASET2 PLXNC1 CYP4B1 NEBL CCN1 KLK11 TMEFF1
